# BB-75-UH54_0.01uM

Organism: Homo sapiens
Source: Harmonizome dataset NIBR DRUG-seq U2OS MoA Box Gene Expression Profiles
Set type: drug perturbation
Association: gene-drug perturbation associations by differential expression of gene following drug perturbation
Measurement: gene expression by RNA-seq

Dose=0.01uM, 2-(2-Chloro-4-fluorobenzyl)-3-(4-fluorophenyl)-7-(trifluoromethyl)-2H-indazole, ABCA1 Expression Enhancers;Liver X Receptor (LXR) Agonists targeting ABCA1, NR1H2 (Novartis, 16734800)

Decreased expression (2):
RPL32 OLA1

Link: https://pubchem.ncbi.nlm.nih.gov/compound/16734800
